# CPC006 AGS 6H-BRD-K53903639-80.0

Organism: Homo sapiens
Source: Enrichr library LINCS L1000 Chem Pert
Set type: genes differentially expressed after treatment with a drug or compound
Resource: https://clue.io/

Up-regulated or higher (125):
ABCC3 ABCC6 ABI2 ABR ACO2 ACOX1 ACSBG1 ACYP2 ADAR ADCK2 AGBL5 AHCYL2 ALDH1A3 ALDH6A1 ANAPC5 ANGPT1 ANKRD26 AP1S1 APAF1 APBB2 APEX1 APIP APOE APOOL ARHGAP33
ARIH1 ASB6 ATAD2 ATP6V0A1 ATP9A ATXN2L AURKA B4GALNT1 BAX BCAT2 BCLAF1 BIN3 BLNK BLOC1S1 C11orf71 C5 CA4 CACYBP CADM4 CARMIL1 CASKIN2 CCDC59 CCHCR1 CCR3 CD33
CD7 CEP72 CHI3L1 CHMP4A CLCNKB CMAS COCH CPNE6 CREB1 CREBBP CRYGC CYP4B1 DDIT4 DDX17 DKFZP434A062 DLGAP1 DNAH3 DNAJB4 DNAJC16 DNASE1L2 DYRK2 EDEM2 EIF3M ELOC ETF1
FDFT1 FKBP2 FUBP1 GAR1 GART GGTLC1 GJB3 GRM1 GSTM1 GULP1 H4C6 HBB HDAC6 HES1 HESX1 HNRNPH2 IGFBP6 IMPG1 ITGA2 KAT2B KCNN4 KDM4A KLHL26 LINC00588 MGRN1
MIIP MRPL15 MVP NEU2 NUCB2 PACSIN3 PIK3R4 PLS1 PRCP PROS1 PTPN21 PTPRF RAB27A RAC2 RASGRP2 RSU1 SLC27A3 SPICE1 TAPBPL TEDC2 TRIB3 WASHC4 ZMIZ1 ZNF821 ZNF862

Down-regulated or lower (45):
ABCF1 ADA ADAM11 ADRA1A AHSP ARHGAP25 ATP2B4 CACNB2 CDV3 COL1A1 CTRB2 CYB5A DTL EDDM3B EIF4EBP1 FBLN2 GNA15 HACL2 HMGA2 HUS1 IDE IFNA2 IL16 KCNF1 KCNJ12
LOC100499177 MACF1 MAU2 MBNL1 MLNR NMT1 OTOF PCM1 PTK2B QTGAL RBKS RBMS1 RFX5 SLC2A6 SMC1A SMNDC1 SPDL1 TERT VPS72 ZNF287
